Tdp43 Srsf3 Downstream Mda-Mb231 GSE98016 3
Homo sapiens, Enrichr library RNAseq Automatic GEO Signatures Human

Study: GSE98016
Set type: genes differentially expressed between conditions of a GEO RNA-seq study

Up-regulated or higher (250):
ABCA5, ABL2, ABTB2, AC093616.4, ADAMTS12, ADAMTSL4, ADCY10P1, AKT1S1, ALS2CL, ANKHD1, ANKRD12, ANKRD33B, AP5Z1, APC, ARHGEF18, ARHGEF28, ARL8B, ARRDC3, ATG13, ATG14, ATG2A, ATP13A3, ATP6V0A1, ATP6V0B, AUP1,
AVPI1, BACH1, BAG1, BCKDHA, BECN1, BLTP3B, BRAP, BRD2, C2CD3, C4BPB, CADM4, CBLB, CCDC51, CDH2, CERT1, CGN, CHFR, CHMP2B, CHMP4C, CHORDC1, CLCN7, CLEC16A, CLPB, CTH, CTNS,
CYLD, CYSTM1, DAAM1, DAGLB, DCAF8, DDIT3, DEDD2, DHDDS, DNAH12, DNAJC8, E2F6, ENO3, ERBIN, ESCO1, EXPH5, EZH1, FBXO32, FNIP1, FOXRED1, GAB2, GADD45A, GET4, GFPT1, GNG11, GNPDA1,
GOLGA3, GOLGA4, GSK3B, GTF2B, GUF1, GULP1, H2AC6, H4C9, HELZ, HINFP, HKDC1, HPS5, HSD17B8, HSPA4L, HTATIP2, IL18, INPP4B, INPP5K, IREB2, ITGB2, ITSN2, JMJD6, KCNAB2, KDM6B, KLC1,
KLF5, KLHDC2, KLHL24, LAMTOR3, LETM2, LINS1, LMBRD1, LONRF3, LYPLA2, M6PR, MAMDC2, MAP3K9, MFSD11, MIEN1, MITD1, MPHOSPH10, MROH1, MRRF, MTUS1, NABP1, NAPA, NAT9, NBR1, NCKAP5L, NDFIP2,
NF1, NFYA, NLRP10, NNMT, OGA, OSBPL2, OTUD3, PANK2, PANX1, PAPSS2, PARD6B, PCSK5, PDCD4, PFKFB2, PHKG2, PHTF1, PIK3C2A, PIP4P1, PIP5K1A, PKP2, PLEKHA7, PLEKHB2, PMS2P3, PPP1R10, PRKRIP1,
PSMC4, PTPRR, RAD50, RARS2, RASAL2, RB1CC1, RBAK, RBM15, RBM19, REV3L, RHOD, RHPN2, RIOK3, RIT1, RLF, RNF103, RNF6, RNMT, ROCK1, RP11-437B10.1, RRAGD, RRAS2, SAMD12, SAT2, SAV1,
SBDSP1, SBNO1, SDAD1, SEC23B, SELENOW, SESN2, SETDB2, SHTN1, SIRT7, SLC37A3, SLC39A1, SLC3A2, SLMAP, SLU7, SMG1P3, SPSB3, SQSTM1, SRP54, STAG2, STX16, STX3, STYK1, SUPT6H, SYNJ1, TAB3,
TAF1, TARS2, TBC1D15, TBK1, TEAD3, TMEM139, TMEM208, TNRC6B, TOX4, TRIM37, TRIP11, TRPM7, TTC9, TUFT1, TUT1, UAP1L1, UBL3, UPP1, USP19, USP25, USP32, USP53, UTP25, VAC14, VCPKMT,
VGLL3, VIPAS39, VLDLR, VPS33A, VPS4B, VXN, WASHC2C, WBP2, WHAMM, WWC1, XRCC4, YTHDC1, ZBTB43, ZFAND2A, ZFYVE1, ZMAT3, ZNF226, ZNF292, ZNF317, ZNF460, ZNF473, ZNF608, ZNF83, ZNG1E, ZSWIM8

Down-regulated or lower (250):
PRXL2B, IGFBP3, ZNF512B, FADS2, MAMLD1, ACTN1, NECTIN1, SLC29A1, AMOTL1, VCL, LDHA, PFKP, AGPAT3, TACC3, ASPH, PSRC1, WWC3, MKI67, CCNB2, USP22, MARCKSL1, KIF14, TYMS, DTL, VANGL1,
SERPINE1, PBK, MRC2, RIN1, GLUL, CCNA2, CDCA4, ANKRD52, FLOT2, MMP24OS, BUB1, GLIPR1, CDCA5, TNS2, COL4A2, RRM2, MAVS, CDC20, SLC2A4RG, TPM4, PTTG1, MELK, S100A2, SUN2, LRP5,
NCOR2, FOSL1, CDCA3, LPAR1, L1CAM, SELENON, CASC3, PKD1, COL18A1, CDCA8, TMEM245, KIFC1, DDIT4, GALNT10, EI24, HJURP, SOX9, TUBB2A, TOP2A, FGFRL1, COL5A1, SDC3, MTCL2, ARHGAP11A, RACGAP1,
KIF18B, CDK1, BTBD2, ARPC5, NT5E, ANTXR2, ATP1B1, GAS2L1, FADS1, SEPTIN8, KIF11, SEMA3C, CCDC9B, PTMS, F2RL1, PDE4A, CEP55, ASPM, ANLN, EPHB2, CIT, DUSP4, TTYH3, CLIC4, NQO1,
COL13A1, CCND1, BIRC5, ARPP19, POGLUT3, DUSP6, SACK1D, SDC2, RXRA, STK39, CRAT, SLC20A1, CCNB1, DUSP7, MT2A, PHF19, BACE1, DNAJC9, SH2B3, PLK4, KIF20A, FZD1, NUCKS1, LOXL2, CRIM1,
EPHB4, ITGA6, MYADM, TRIM25, FOXM1, ADGRF5, HMGN2, NEK2, CKAP4, CD99L2, KIF2C, UBE2C, SHCBP1, ZNF395, CAV1, HMGA1, SERINC2, FSTL1, HBEGF, TK1, PRC1, NUSAP1, IRS1, TPX2, DLGAP5,
SGCB, PPDPF, ADAMTS15, ETV4, TSPAN4, PYGB, KRT81, TCIRG1, EFEMP1, GTSE1, EHD2, CKB, ADCY6, TWSG1, TUBA1B, TAP2, MTSS2, CSE1L, STEAP3, FANCI, FAM120A, SLC37A4, PLK1, IGFBP4, TGFB1I1,
SRSF3, CD82, NCAPG2, TSPAN17, MT-ATP6, ASF1B, THBS1, NRP1, TNFRSF21, SPRY4, NUF2, PRSS23, PC, SPRY2, ARHGAP29, DPYD, CALM1, CERCAM, PPM1F, TGFB2, ELFN2, TROAP, DNMBP, PXDN, H1-0,
CCN2, IRF2BPL, LRRC20, SLC43A3, ADGRE5, SIX1, MOB3A, KIF4A, CENPE, KIF20B, CSRP1, LMNB1, PRDX2, STMN3, MT1E, SERPINB9, FLNA, ITPRIPL2, AURKA, AURKB, ADSS2, SUCLG2, AXL, CCNF, TGM2,
TCF19, ECE1, ACTG1, PLAU, TMPO, SYNM, FLNB, FMNL1, NCAPG, IRAK1, LAMB1, PDLIM7, HPCAL1, PTPRS, RCOR1, RAC2, LGALS1, MORC4, MMP14, SPAG5, KRT80, IKBIP, ADGRG1, LOXL4, IQGAP3
